Set: BRD-A23290232_westcort_PC3_24.0_h_10.0_um
Species: Homo sapiens
Database: Harmonizome dataset LINCS L1000 CMAP Signatures of Differentially Expressed Genes for Small Molecules
Set type: small molecule perturbation
Association: gene-small molecule associations by differential expression of gene following small molecule perturbation
Measurement: gene expression by L1000 assay

Increased expression (14):
COBL, HBE1, SFRP1, KLF6, COL1A1, PDZK1IP1, TCF4, 1060P11.3, HAL, AKAP12, DLK1, RAB2A, TCN1, ABAT

Decreased expression (25):
- HOXD1 (homeobox D1)
- EHF (ETS homologous factor)
- SLC25A4 (solute carrier family 25 member 4)
- MARCKS (myristoylated alanine rich protein kinase C substrate)
- TUBB2B (tubulin beta 2B class IIb)
- NEFH (neurofilament heavy chain)
- SEMA3C (semaphorin 3C)
- KRT17 (keratin 17)
- ETS2 (ETS proto-oncogene 2, transcription factor)
- TES (testin LIM domain protein)
- ADAMDEC1 (ADAM like decysin 1)
- SAMD4A (sterile alpha motif domain containing 4A)
- GPNMB (glycoprotein nmb)
- IL1B (interleukin 1 beta)
- HSP90B1 (heat shock protein 90 beta family member 1)
- LHFPL6 (LHFPL tetraspan subfamily member 6)
- PEG10 (paternally expressed 10)
- HLA-DQA1 (major histocompatibility complex, class II, DQ alpha 1)
- TVP23B (trans-golgi network vesicle protein 23 homolog B)
- GMNN (geminin DNA replication inhibitor)
- GREM1 (gremlin 1, DAN family BMP antagonist)
- PCP4 (Purkinje cell protein 4)
- LYPLA1 (lysophospholipase 1)
- MAN1A1 (mannosidase alpha class 1A member 1)
- KRT14 (keratin 14)
